# CPC009 PC3 6H-BRD-K02735834-10.0

Organism: Homo sapiens
Source: Enrichr library LINCS L1000 Chem Pert
Set type: genes differentially expressed after treatment with a drug or compound
Resource: https://clue.io/

Up-regulated or higher (4):
- BLTP1 (bridge-like lipid transfer protein family member 1)
- MGRN1 (mahogunin ring finger 1)
- CRTAP (cartilage associated protein)
- ASB4 (ankyrin repeat and SOCS box containing 4)

Down-regulated or lower (2):
CD7 NTRK2
